# BRD-K95435023_PHA-665752_HEPG2_24_h_10_um

Organism: Homo sapiens
Source: Harmonizome dataset LINCS L1000 CMAP Signatures of Differentially Expressed Genes for Small Molecules
Set type: small molecule perturbation
Association: gene-small molecule associations by differential expression of gene following small molecule perturbation
Measurement: gene expression by L1000 assay

Increased expression (78):
- DDIT4 (DNA damage inducible transcript 4)
- NEFH (neurofilament heavy chain)
- NUPR1 (nuclear protein 1, transcriptional regulator)
- NSDHL (NAD(P) dependent 3-beta-hydroxysteroid dehydrogenase NSDHL)
- SERPINA5 (serpin family A member 5)
- SPINT2 (serine peptidase inhibitor, Kunitz type 2)
- OPTN (optineurin)
- ELOVL6 (ELOVL fatty acid elongase 6)
- PLPP1 (phospholipid phosphatase 1)
- AMIGO2 (adhesion molecule with Ig like domain 2)
- LPIN1 (lipin 1)
- ACAT2 (acetyl-CoA acetyltransferase 2)
- LDLR (low density lipoprotein receptor)
- BLNK (B cell linker)
- FBN2 (fibrillin 2)
- SLC6A8 (solute carrier family 6 member 8)
- AKR1C1 (aldo-keto reductase family 1 member C1)
- EPS8L2 (EPS8 signaling adaptor L2)
- GSN (gelsolin)
- STC1 (stanniocalcin 1)
- HLA-E (major histocompatibility complex, class I, E)
- SPOCK1 (SPARC (osteonectin), cwcv and kazal like domains proteoglycan 1)
- SPINK1 (serine peptidase inhibitor Kazal type 1)
- GSTA1 (glutathione S-transferase alpha 1)
- SLC67A1 (solute carrier family 67 member 1)
- VLDLR (very low density lipoprotein receptor)
- TFF1 (trefoil factor 1)
- PDGFC (platelet derived growth factor C)
- EHD3 (EH domain containing 3)
- AKR1C3 (aldo-keto reductase family 1 member C3)
- EBP (EBP cholestenol delta-isomerase)
- PYCARD (PYD and CARD domain containing)
- RRBP1 (ribosome binding protein 1)
- RAB40B (RAB40B, member RAS oncogene family)
- CTSZ (cathepsin Z)
- ALDOC (aldolase, fructose-bisphosphate C)
- NKX3-1 (NK3 homeobox 1)
- LIMCH1 (LIM and calponin homology domains 1)
- HMGCR (3-hydroxy-3-methylglutaryl-CoA reductase)
- TPM2 (tropomyosin 2)
- FGFR3 (fibroblast growth factor receptor 3)
- MSMO1 (methylsterol monooxygenase 1)
- KLF6 (KLF transcription factor 6)
- SCD (stearoyl-CoA desaturase)
- AKR1C2 (aldo-keto reductase family 1 member C2)
- AHNAK (AHNAK nucleoprotein)
- LSS (lanosterol synthase)
- 1060P11.3
- CDKN1C (cyclin dependent kinase inhibitor 1C)
- CCND2 (cyclin D2)
- RDH11 (retinol dehydrogenase 11)
- ARG2 (arginase 2)
- ORAI3 (ORAI calcium release-activated calcium modulator 3)
- SLC39A6 (solute carrier family 39 member 6)
- SC5D (sterol-C5-desaturase)
- SPAG4 (sperm associated antigen 4)
- SLC2A6 (solute carrier family 2 member 6)
- KRT18 (keratin 18)
- TAP1 (transporter 1, ATP binding cassette subfamily B member)
- PPM1H (protein phosphatase, Mg2+/Mn2+ dependent 1H)
- WFDC1 (WAP four-disulfide core domain 1)
- ACLY (ATP citrate lyase)
- VNN1 (vanin 1)
- ACACA (acetyl-CoA carboxylase alpha)
- DHCR7 (7-dehydrocholesterol reductase)
- BNIP3L (BCL2 interacting protein 3 like)
- CCL5 (C-C motif chemokine ligand 5)
- TSC22D3 (TSC22 domain family member 3)
- MSMB (microseminoprotein beta)
- TSPAN1 (tetraspanin 1)
- ACSL1 (acyl-CoA synthetase long chain family member 1)
- NDRG1 (N-myc downstream regulated 1)
- LIPA (lipase A, lysosomal acid type)
- MAST4 (microtubule associated serine/threonine kinase family member 4)
- ZSCAN18 (zinc finger and SCAN domain containing 18)
- PRNP (prion protein (Kanno blood group))
- TMEM97 (transmembrane protein 97)
- YPEL5 (yippee like 5)

Decreased expression (82):
ABCE1, ASPM, AURKA, BCHE, BIRC5, BUB1, CA2, CALR, CCNA2, CCNB2, CDC20, CDK1, CDKN3, CENPA, CHI3L1, CIAPIN1, COL1A2, COL3A1, CP, CPE, CPVL, CXCL14, DBF4, DCN, DDX39A,
DEPDC1, DLGAP5, DNAJA3, DUSP6, EIF5A, ELANE, EREG, FCGBP, GGH, H2AX, H2AZ2, HMGB2, HMMR, HRH1, ID3, IGL, KHDRBS3, KIF20A, KPNA2, LUM, MAD2L1, MCM2, MCM4, MSLN, NEIL3,
NUSAP1, ODC1, OXA1L, PBK, PCLAF, PDE4B, PLK1, POLE2, POLE3, PON3, PRC1, PRKAR2B, PTTG1, RBP1, RFC3, RGS5, RNASE1, RRM2, SAMSN1, SCG2, SCG5, SERPINB2, SMAD1, SMC4, SRM,
TNC, TNFAIP6, TOP2A, TPX2, UBE2C, YKT6, ZWINT
